Organism: Homo sapiens
Source: CM4AI KOLF21J CRISPRi Gene Perturbation Atlas, Harmonizome

Up-regulated genes (229):
A1CF, ABCA9, ACKR5, ACP4, AIF1, AKR1B10, AKR1C8, ALB, APBB2, ARMS2, ASB9, ATOSA, AWAT1, BOLL, BTG4, BTN1A1, BTN3A3, BTNL8, C19orf67, C20orf204, C6orf62, CA5A, CARS1, CASP5, CASS4,
CATSPERZ, CC2D2B, CCR3, CDC45, CDH10, CEMP1, CEP295NL, CFAP97D1, CFB, CHAF1B, CISH, CLDN5, CLEC18B, CLINT1, CNGA3, COIL, COL10A1, COQ6, CRYBB2, CSDC2, CUZD1, CXorf58, CYP26A1, CYP2D6, CYP4A22,
DDX46, DEFB109B, DERPC, DEUP1, DLGAP1, DLX2, DNAH7, DOLK, DRP2, DSC1, DUSP9, EFCC1, EIF3CL, ENPP7, EPHB3, EXTL1, FAM216A, FAM9C, FN3K, FNDC7, FYB1, GALNTL5, GARIN1A, GCOM1, GH1,
GINS1, GIPC3, GJA10, GLP2R, GPER1, GPRC5D, GRAP, GRIN1, GRP, GRXCR2, GYPB, H1-5, HAMP, HAPLN4, HBZ, HEPHL1, HLA-DOB, HLA-DPA1, HNRNPD, HSD17B6, HSPB9, HYKK, IL33, INHBC, INSYN1,
INTS3, IP6K3, IPO13, IQCN, IRX4, ISL1, ITGBL1, KCNIP2, KCNK10, KCNK15, KLF4, LAMC1, LOC112694756, LOC124904542, LORICRIN, LTB4R2, LY96, MAGED4B, MASP1, MEIS2, MGAT5B, MGP, MIP, MS4A12, MS4A6E,
MST1R, MUC17, MUC20, MYEOV, NCKAP1L, NEGR1, NFKB1, NFKBID, NGFR, NKX2-6, NMUR2, NPFF, NPIPA9, NSMAF, OR2AT4, OR52N5, OR8D4, PADI4, PAGE2B, PARP10, PCDHAC2, PDE6A, PDGFD, PECAM1, PHLPP2,
PIP4K2A, PLA2G4B, PLSCR2, PLVAP, PMCH, PNLIPRP1, PON1, PRAP1, PRB1, PRDM11, PRG2, PRR22, PRSS57, RAB19, RAET1E, RDH11, RFPL3, RNF113B, RSPH10B2, S1PR1, SAG, SAMD15, SCRG1, SCRT1, SDSL,
SERPINE3, SLC12A3, SLC20A1, SLC36A2, SLC38A3, SLC39A5, SLC6A12, SLC6A20, SLC9C2, SLCO2B1, SOWAHA, SOX6, SPANXC, SPEM1, SPI1, SPINK6, SPRR2F, SPRR2G, SRL, ST8SIA1, SWT1, SYNRG, SYTL5, TDO2, TDRD10,
TEKT3, TEX11, TEX261, TH, THSD8, TLR6, TMEM147, TMEM204, TMEM82, TMPRSS15, TREX2, TRMT5, TRPM2, TTC6, TXLNB, UBQLNL, UPK3B, UQCRC2, VSIG10, VSX1, WDCP, WFDC13, WNT9B, YY2, ZBTB24,
ZEB2, ZIC4, ZNF35, ZNF689

Silenced gene: SH3BGRL
